CPC006 EFO27 6H-BRD-K94325918-10.0
Homo sapiens, Enrichr library LINCS L1000 Chem Pert

Set type: genes differentially expressed after treatment with a drug or compound
Resource: https://clue.io/

Up-regulated or higher (99):
- ABHD2 (abhydrolase domain containing 2, acylglycerol lipase)
- ACLY (ATP citrate lyase)
- ACO2 (aconitase 2)
- ACOT9 (acyl-CoA thioesterase 9)
- ACSBG1 (acyl-CoA synthetase bubblegum family member 1)
- ADCY2 (adenylate cyclase 2)
- ADH5 (alcohol dehydrogenase 5 (class III), chi polypeptide)
- AFF1 (ALF transcription elongation factor 1)
- AKAP6 (A-kinase anchoring protein 6)
- AMACR (alpha-methylacyl-CoA racemase)
- ANP32A (acidic nuclear phosphoprotein 32 family member A)
- AP1M2 (adaptor related protein complex 1 subunit mu 2)
- APOE (apolipoprotein E)
- ARPC2 (actin related protein 2/3 complex subunit 2)
- ASIC2 (acid sensing ion channel subunit 2)
- ASMT (acetylserotonin O-methyltransferase)
- ASRGL1 (asparaginase and isoaspartyl peptidase 1)
- ATG9A (autophagy related 9A)
- ATP2C1 (ATPase secretory pathway Ca2+ transporting 1)
- ATP6V0E1 (ATPase H+ transporting V0 subunit e1)
- ATXN7L1 (ataxin 7 like 1)
- BCR (BCR activator of RhoGEF and GTPase)
- BNC2 (basonuclin zinc finger protein 2)
- C5 (complement C5)
- C6orf62 (chromosome 6 open reading frame 62)
- CA4 (carbonic anhydrase 4)
- CASKIN2 (CASK interacting protein 2)
- CASP1 (caspase 1)
- CASP6 (caspase 6)
- CAV2 (caveolin 2)
- CCHCR1 (coiled-coil alpha-helical rod protein 1)
- CCL25 (C-C motif chemokine ligand 25)
- CD33 (CD33 molecule)
- CD44 (CD44 molecule (IN blood group))
- CD6 (CD6 molecule)
- CD81 (CD81 molecule)
- CDHR1 (cadherin related family member 1)
- CENPS (centromere protein S)
- CEP135 (centrosomal protein 135)
- CEP83 (centrosomal protein 83)
- CGREF1 (cell growth regulator with EF-hand domain 1)
- CHD3 (chromodomain helicase DNA binding protein 3)
- CHMP1B (charged multivesicular body protein 1B)
- CLN3 (CLN3 lysosomal/endosomal transmembrane protein, battenin)
- CNPY2 (canopy FGF signaling regulator 2)
- COPS7A (COP9 signalosome subunit 7A)
- CRYGA (crystallin gamma A)
- CRYGB (crystallin gamma B)
- CRYGC (crystallin gamma C)
- CTTN (cortactin)
- DENR (density regulated re-initiation and release factor)
- DNAH17 (dynein axonemal heavy chain 17)
- DNAH3 (dynein axonemal heavy chain 3)
- DOCK6 (dedicator of cytokinesis 6)
- DPYSL3 (dihydropyrimidinase like 3)
- DR1 (down-regulator of transcription 1)
- EP300 (EP300 lysine acetyltransferase)
- EPOR (erythropoietin receptor)
- ERLIN1 (ER lipid raft associated 1)
- ESR1 (estrogen receptor 1)
- FBXL6 (F-box and leucine rich repeat protein 6)
- FN1 (fibronectin 1)
- GDI2 (GDP dissociation inhibitor 2)
- GEMIN4 (gem nuclear organelle associated protein 4)
- GNG13 (G protein subunit gamma 13)
- H2AC11 (H2A clustered histone 11)
- HDAC6 (histone deacetylase 6)
- HDGFL3 (HDGF like 3)
- HEMK1 (HemK methyltransferase 1, mitochondrial release factors N(5)-glutamine)
- HLF (HLF transcription factor, PAR bZIP family member)
- HLTF (helicase like transcription factor)
- HSD17B11 (hydroxysteroid 17-beta dehydrogenase 11)
- INO80B (INO80 complex subunit B)
- ITGA10 (integrin subunit alpha 10)
- LHX1 (LIM homeobox 1)
- LOXL1 (lysyl oxidase like 1)
- MNAT1 (MNAT1 component of CDK activating kinase)
- NTRK2 (neurotrophic receptor tyrosine kinase 2)
- OGFRL1 (opioid growth factor receptor like 1)
- OXA1L (OXA1L mitochondrial inner membrane insertase)
- PAIP1 (poly(A) binding protein interacting protein 1)
- PHKB (phosphorylase kinase regulatory subunit beta)
- PKP3 (plakophilin 3)
- PLXNA1 (plexin A1)
- POLD4 (DNA polymerase delta 4, accessory subunit)
- PPIL2 (peptidylprolyl isomerase like 2)
- PTK2B (protein tyrosine kinase 2 beta)
- PUDP (pseudouridine 5'-phosphatase)
- RAB11FIP2 (RAB11 family interacting protein 2)
- SGF29 (SAGA complex associated factor 29)
- ST6GAL1 (ST6 beta-galactoside alpha-2,6-sialyltransferase 1)
- SYNGR3 (synaptogyrin 3)
- TBXA2R (thromboxane A2 receptor)
- TMCO1 (transmembrane and coiled-coil domains 1)
- TRIM13 (tripartite motif containing 13)
- UBE2C (ubiquitin conjugating enzyme E2 C)
- UTP25 (UTP25 small subunit processome component)
- VAV3 (vav guanine nucleotide exchange factor 3)
- ZWINT (ZW10 interacting kinetochore protein)

Down-regulated or lower (45):
- B4GALT7 (beta-1,4-galactosyltransferase 7)
- NFIB (nuclear factor I B)
- AP2B1 (adaptor related protein complex 2 subunit beta 1)
- PATJ (PATJ crumbs cell polarity complex component)
- ZFAND5 (zinc finger AN1-type containing 5)
- AMOT (angiomotin)
- NOX1 (NADPH oxidase 1)
- CLEC2B (C-type lectin domain family 2 member B)
- CDKN2A (cyclin dependent kinase inhibitor 2A)
- AAGAB (alpha and gamma adaptin binding protein)
- TBC1D1 (TBC1 domain family member 1)
- ZNF10 (zinc finger protein 10)
- RTN3 (reticulon 3)
- EXOSC4 (exosome component 4)
- LINC01565 (long independently transcribed non-coding RNA 1565)
- GRIK1 (glutamate ionotropic receptor kainate type subunit 1)
- PGGT1B (protein geranylgeranyltransferase type I subunit beta)
- IGHM (immunoglobulin heavy constant mu)
- MELK (maternal embryonic leucine zipper kinase)
- NRP1 (neuropilin 1)
- ANAPC5 (anaphase promoting complex subunit 5)
- WFDC8 (WAP four-disulfide core domain 8)
- ALDOA (aldolase, fructose-bisphosphate A)
- INHBE (inhibin subunit beta E)
- ALDH9A1 (aldehyde dehydrogenase 9 family member A1)
- MAGI1 (membrane associated guanylate kinase, WW and PDZ domain containing 1)
- CADM4 (cell adhesion molecule 4)
- PLEKHH3 (pleckstrin homology, MyTH4 and FERM domain containing H3)
- BTBD7 (BTB domain containing 7)
- NOS2 (nitric oxide synthase 2)
- OLFML2B (olfactomedin like 2B)
- PRPF18 (pre-mRNA processing factor 18)
- PTPN21 (protein tyrosine phosphatase non-receptor type 21)
- KNG1 (kininogen 1)
- PPIA (peptidylprolyl isomerase A)
- NRIP3 (nuclear receptor interacting protein 3)
- ADGRG1 (adhesion G protein-coupled receptor G1)
- KCND3 (potassium voltage-gated channel subfamily D member 3)
- BCAR3 (BCAR3 adaptor protein, NSP family member)
- NR4A2 (nuclear receptor subfamily 4 group A member 2)
- ATXN2L (ataxin 2 like)
- KCNK7 (potassium two pore domain channel subfamily K member 7)
- STX4 (syntaxin 4)
- CLEC1B (C-type lectin domain family 1 member B)
- HTR3A (5-hydroxytryptamine receptor 3A)
